# SETSIP

Organism: Homo sapiens
Source: CM4AI KOLF21J CRISPRi Gene Perturbation Atlas, Harmonizome

Up-regulated genes (223):
A3GALT2, AARS1, ABCC11, ADAD2, ADAM20, ALPK2, AMELX, AMOTL2, ANKRD10, ANKRD2, ANXA2R, ARMH2, ASAH2, ATF4, AVPR1A, B3GNT7, BNIP2, BTBD16, BTNL8, C10orf67, C2CD4B, C8orf89, CABP4, CALHM1, CASP4,
CCN3, CCNYL1, CD163, CD22, CD8B2, CELSR3, CEP295NL, CETP, CFAP47, CFC1, CFHR4, CIMIP3, CLEC6A, CORO2A, CSF2, CSKMT, CTSF, CTSV, CTXN2, CXCL11, CXCR5, CYP2C8, CYP2E1, CYP3A4, DELE1,
DEPP1, DIPK2B, DMD, DNAJC6, DPPA2, DYRK4, ENTHD1, ERAP2, EXOC3L4, F2RL3, FAM120B, FAM167A, FAM168A, FAM177B, FAM180B, FAM240A, FAM240C, FAM9B, FOXC2, FOXS1, FYN, GASK1B, GCSAM, GDF10, GGT5,
GJA3, GNLY, GPR179, GPR25, GPR37L1, GPR52, GRXCR1, H2BC1, H2BW1, HGD, HNF1A, HOPX, HSD11B1, HSPA1L, IHO1, IL22RA1, ISLR, ITGAX, KCNC2, KCNJ4, KDELR3, KRTAP13-4, LAIR1, LOC124901449, LRRC38,
LRRC46, LRRC55, LRRC61, LRTM3, LTA, LUC7L2, LY96, MEP1A, MMP25, MUC20, MUC6, MYADML2, MYMK, NAA11, NFE2, NME6, NR0B1, NRAP, NUS1, OPTC, OR10A5, OR11G2, OR3A1, OR52N2, ORM1,
OTOF, P2RY2, P4HA1, PAQR9, PATL1, PCDHA3, PCDHAC1, PCDHAC2, PCDHB11, PCDHGA9, PCDHGB3, PCDHGC4, PCNX2, PDCD1, PDE7B, PGLYRP4, PGR, PHF6, PLA2G4E, PLCD4, PNMA6F, PORCN, POTEF, PPM1N, PRG2,
PRR29, RAB2A, RANBP3, RASGRP1, RD3, RESP18, RGL4, RGS4, RHEX, RSPO3, RTF1, RTL1, S100A1, S100G, SCCPDH, SCGB1A1, SCN2B, SCRT1, SERPINA11, SFI1, SIGLEC16, SIX2, SLC12A3, SLC22A13, SLC26A8,
SLC28A2, SLC35B1, SLC9A3, SMARCAL1, SMIM5, SOWAHB, SOX4, SP5, SPAG8, SPINK6, SRD5A2, SSBP2, SSTR3, ST6GALNAC1, STARD6, STMND1, STOX1, SYCP1, TAF1L, TBX3, TEX53, TGM1, THSD1, TIMD4, TMED5,
TMEM200A, TNFRSF19, TNFRSF9, TNFSF15, TNS1, TNS4, TP73, TSSK1B, TTC8, TUBB1, UBA7, UBASH3B, VNN2, WFDC13, WNT8B, WRAP73, ZC3H12D, ZCCHC12, ZFHX4, ZNF467, ZNF559, ZNF648, ZNF703
